Organism: Homo sapiens
Source: Enrichr library LINCS L1000 Chem Pert
Set type: genes differentially expressed after treatment with a drug or compound
Resource: https://clue.io/

Up-regulated or higher (27):
- ZWILCH (zwilch kinetochore protein)
- CHRNG (cholinergic receptor nicotinic gamma subunit)
- BCLAF1 (BCL2 associated transcription factor 1)
- EI24 (EI24 autophagy associated transmembrane protein)
- CDC42BPA (CDC42 binding protein kinase alpha)
- ACAA2 (acetyl-CoA acyltransferase 2)
- YME1L1 (YME1 like 1 ATPase)
- SLC25A46 (solute carrier family 25 member 46)
- HSPA1A (heat shock protein family A (Hsp70) member 1A)
- COPZ1 (coat protein complex I subunit zeta 1)
- GABBR2 (gamma-aminobutyric acid type B receptor subunit 2)
- SYK (spleen associated tyrosine kinase)
- CYLD (CYLD lysine 63 deubiquitinase)
- ASAP3 (ArfGAP with SH3 domain, ankyrin repeat and PH domain 3)
- FOXC2 (forkhead box C2)
- ARSD (arylsulfatase D)
- BCAN (brevican)
- ZWINT (ZW10 interacting kinetochore protein)
- ABCB6 (ATP binding cassette subfamily B member 6 (LAN blood group))
- ALG12 (ALG12 alpha-1,6-mannosyltransferase)
- ITGAE (integrin subunit alpha E)
- FZD9 (frizzled class receptor 9)
- ID2 (inhibitor of DNA binding 2)
- COMT (catechol-O-methyltransferase)
- CRTC1 (CREB regulated transcription coactivator 1)
- ATP2B1 (ATPase plasma membrane Ca2+ transporting 1)
- GREM2 (gremlin 2, DAN family BMP antagonist)

Down-regulated or lower (80):
ABHD2, ACTB, ADAM5, ADCY1, AKAP13, ALDH1B1, ALOX12B, AMD1, ANKRD12, APC2, APPBP2, ARL1, ASCL1, ATP8B4, BABAM2, BAD, CD86, CDC16, CENPA, CENPN, CES3, CFLAR, CHEK1, CILP, COA1,
CREBL2, CUL4A, DBN1, DEGS1, DFFB, DOK4, DPF2, DUSP26, DUSP3, EED, EIF4EBP1, FERMT2, FLAD1, FLJ11292, FRAT2, FRS3, GABRG2, GFI1B, GGTLC2, GMNN, GNB3, GOLGA2, GPATCH3, GPLD1, GRK3,
GTF2A1, H2AC8, IL1B, JMJD7, KERA, KLHL35, LAGE3, LAMA3, LSR, MAPK13, MYL9, NALF2, NENF, OLFML2B, PEX11A, PKLR, PLEKHJ1, PTPRC, RETREG2, RPL18, SMC4, SNCA, STAT5B, TDRD3, TIMM10B,
TIMM17B, TOR1A, TP53BP2, WASF3, WASHC3

Set: CPC006 A549 24H-BRD-K12184916-0.63
